# Dlx3 Femur metaphysis knockout GSE53105

Organism: Mus musculus
Source: Enrichr library RNA-Seq Disease Gene and Drug Signatures from GEO
Set type: genes differentially expressed between conditions of a GEO RNA-seq study
Resource: http://www.ncbi.nlm.nih.gov/geo/

Up-regulated or higher (497):
Arf4 Gnptab Ctsk Tubb6 H1f0 Ctnnb1 Lifr Fasn Dstn Arhgef17 Angptl4 Kank2 Ptprs Cdc42ep3 Pth1r Bmp1 Snx10 Eeig1 Atp6v0c Capg Col9a1 Kctd10 Phc2 Sec31a Col6a1
Bmp8a Cald1 Col1a1 Cd34 Ptgis Nfic Col16a1 Ctsa Acp5 Epb41l2 Zcchc24 Fbn1 Heg1 Itm2c Tspan4 Sec16b Col11a2 Ptpn13 Emp1 Daam2 S1pr3 Snorc Cnmd Scpep1 Dlx5
Pcdhga8 Ctnnd1 Ltbp3 Ece1 Clec11a Serpinh1 Slc38a2 Fosl2 Mafb Hspg2 Mt3 Rps18 Alpl Gm2a Ibsp Hexb Fabp4 Tmem176b Kdelr1 Sptan1 Etl4 Atp1a1 App Ptch1 Rcor2
Efemp2 Fap mt-Nd5 Gtf2i Chst11 Chad Fgfr2 Atp6v0d2 Nrbp2 Fam20c Sgms2 Slc37a2 Pltp Pdk4 Npc2 Cpe Serpine2 Cdr2l Sfrp4 Epas1 Dkk1 Txnip Mical3 Copa Agrn
Maf Enah Plxnb1 Ptprf Rpsa-ps10 Runx2 Oscar Vstm4 Bicc1 Srpx2 Sdc2 Ncam1 Scd1 mt-Nd3 Mgp Srgap2 Ptk7 Nudt4 Col27a1 Ccnd1 Cst3 Cdc42ep1 Dcstamp Phex Megf10
Htra3 Zfp862-ps Pcsk6 Slit3 Mef2a Scd2 Gm21092 Ssr3 Cadm1 Htra1 Myh6 Sash1 Zcchc14 Lgalsl Cd2ap Mmp9 P3h1 Cd200 Adamts10 Btla Itga10 B2m Slc39a1 Fat1 Cd9
Pald1 Pard6g Prex1 Lepr Spns2 Map4k4 Smpd3 Cmtm4 Tbx2 Luzp1 Itgb5 Plcd1 Ccdc80 Lgals1 Adamts2 Slc39a7 Tnc Comp Slc29a1 Nisch Ccn4 Tmem176a Plxnd1 Ptpn14 Ca3
Cdc42bpb Phldb1 Slc4a2 Akr1a1 Plvap Rai14 Bgn Mme Enpp1 Ptms Ppfibp1 Npnt Myo10 Slc6a6 Colec12 Fmnl3 Tjp1 Zmiz1 Ctsb Mef2c Rhoc Slc6a8 Arhgap31 Slc39a14 Tcirg1
Hapln1 Metrnl Matn1 Sparc Prrx1 Ubc Tns3 Sp7 Tns2 Panx3 Tnni1 Fam167a Galnt10 Cd63 Eng C1qtnf6 Kank1 Id3 Flnb Col13a1 Nedd4 Ecm1 Susd5 Tm4sf1 Kdelr2
Grb10 Fcgrt Mepe St6galnac4 Maged1 Plxna2 Slc8a3 Atp8b2 Csf1 Dlc1 Sec24d Cspg4 Ckap4 Csf1r Ckb Loxl4 Ctsd Aplnr H2-K1 Gask1b Fndc3b Tnfrsf11a Ank Aplp2 Rgs3
Rrbp1 Cd109 Myh7 Ppic Gm29216 Kifc3 Spred1 Myl2 Cttn Unc5b Calu Vim Dab2 Cdkn1a mt-Co3 P4hb Olfml3 Creb3l1 Marveld1 Pkd2 Matn3 Kdr Pdgfra Scara3 Olfml2b
Slc1a5 Pcdhgc3 Marcks Piezo1 Col5a1 Col22a1 Cdh11 Tanc1 Itga11 Fkbp10 Mmp13 Mgll Tspan3 Sdk2 Ski Glis2 Cd68 Fn1 mt-Nd2 Col18a1 Mpzl1 Vldlr Acan Surf4 Lamb2
Ptprz1 Anxa2 Mrc2 Adcy3 Nid2 Loxl1 mt-Nd4 Bhlhe40 Slit2 Rps2-ps13 Tle2 mt-Nd1 Pdgfa Ccn2 Col6a3 Nrp2 Mest Rcn3 Lasp1 Prelp Sema7a Tnnt1 Lgmn Cemip Igf2
Grn Mprip Abi3 Phospho1 Smo Myo1b Col12a1 Fxyd5 Spp1 Pdgfrb Col3a1 Satb2 Tmie P3h4 Gfra1 Cdo1 Col4a1 Txndc5 Col10a1 Fscn1 Ctdsp2 Gpnmb Nid1 Itgav Dmpk
Gnas Efnb1 Lars2 Tgfbr2 Scarf2 Hpgd Map7d1 Nab2 Arfgap1 Inppl1 Kirrel1 Atp6v1b2 Slc9b2 Antxr1 Tcf7 Rplp0 mt-Co1 Col25a1 Wif1 Tpt1-ps3 Col15a1 Rhobtb1 Sdc1 Cdh15 Eln
Vasn Egr1 Anxa5 Timp1 Vegfa Amotl1 mt-Co2 Col6a2 Parva Rab11fip4 Emilin1 Antxr2 Col9a2 Zdhhc8 Hdlbp Dmp1 Igfbp7 Sdc3 Neo1 mt-Atp6 Myo1d Col9a3 Emp2 Papss2 Gsn
Gm12892 Plxnb2 Sh3pxd2b Gusb Slc39a13 Ctsz Atp6v1a Pam Xpr1 Cp Chd9 Fcnb Rhbdf1 Adamts18 Npr2 Postn Pla2g5 Rnd3 Pmepa1 Tspan6 Fkbp9 Nme2 Sec61a1 Kazald1 Ryk
Zfp36l1 Lzts2 Rgs5 Nav1 Wnt10b Abcc9 Plod3 Ltbp2 Timp2 Irx5 Rbfox2 Bmp3 Wnk4 Gm28438 Ext1 Mxd4 Gpx8 Foxc1 Gpr137b mt-Cytb Niban2 Ppa1 Plcg1 Nrp1 Kdelr3
Cfh Abr Nckap5l Mfge8 Mdfi Col2a1 Tpp1 mt-Nd6 Dysf Fmod Mmp2 Sh3pxd2a Mxra8 Vdr Gns Arsb Myl3 Tmem119 Lrp1 Lmo7 Cd276 Srgap3 Cdh5 Gpc1 Mmp14
Raph1 Nhsl1 Itm2b Cdh2 Heyl Tgm2 Ptprd Clmp Ddit4 Rpl10-ps3 Jup Gna11 Nfatc1 Dusp6 Dap Hexa Fgfr1 Slc44a1 Col4a2 Stab1 Lrp4 Podnl1

Down-regulated or lower (498):
Acta1, Actb, Actg1, Actn3, Actr2, Actr3, Add1, Add2, Adpgk, Ago2, Alad, Alas2, Aldoa, Amd1, Anapc5, Ank1, Ankrd13a, Anp32b, Anp32e, Anxa1, Apobec3, Aqp1, Arf5, Arhgap19, Arhgap30,
Arhgap45, Arhgdib, Arhgef1, Arl6ip1, Arpc5, Arrb1, Atad2, Atf4, Atp1b1, Atp2a1, Atp2a3, Atp2b4, Atp5f1a, Atp5f1b, Azin1, Bach2, Baz1b, BC005537, Bcl2l1, Bcl7a, Bglap2, Birc5, Bnip3l, Bpgm, Bsg,
Btg1, Btg2, Btnl10, Bzw1, C3, Calm3, Camp, Canx, Cap1, Caprin1, Carhsp1, Casq1, Cbl, Cbx3, Cbx5, Ccna2, Ccnd3, Cct8, Cd177, Cd19, Cd24a, Cd37, Cd47, Cd72, Cd79a,
Cd79b, Cdc25b, Cdkn1b, Cdr2, Cecr2, Celf1, Cenpf, Cfl1, Chil3, Chst3, Ckm, Clcn3, Cltc, Cnbp, Cnp, Col11a1, Col1a2, Col5a2, Coro1a, Cpeb4, Cpox, Ctbp1, Ctcf, Ctse, Cwc22,
Cxcl12, Cxcr4, Cybb, Nopchap1, Ilrun, Tmem131l, Dcaf12, Dck, Dcn, Ddx17, Ddx3x, Ddx5, Ddx6, Dek, Dennd4a, Des, Dgkd, Dhx9, Dmtn, Dnmt1, Dut, E2f2, E2f4, Eef1a1, Eef1b2,
Eef1g, Eef2, Ehbp1l1, Eif1, Eif3a, Eif4a1, Eif4a2, Eif4g1, Eif4g2, Eif4h, Eif5, Eif5a, Elane, Eno3, Epb41, Epb42, Ermap, Ewsr1, Ezh2, Fam107b, Fam117a, Fam53b, Fech, Fermt3, Fhl1,
Flna, Fth1, Ftl1, Fus, Galnt1, Gapdh, Gclc, Gclm, Gda, Gja1, Glrx5, Glul, Gm10182, Rps18-ps6, Gm13237, Gm13340, Gm15459, Hectd4, Gm21596, Gm5641, Gm7336, Gm8355, Gm9843, Gnai2, Gpcpd1,
Gpx1, Grina, Grk2, Gypa, H2ax, H2az1, H3f3a, H3f3b, Hba-a1, Hba-a2, Hbb-bs, Hbb-bt, Hcfc1, Hdgf, Hemgn, Herc1, Hipk1, Hmbs, Hmgb1, Hmgb2, Hmgb3, Hmgn2, Hnrnpa0, Hnrnpa1, Hnrnpa2b1,
Hnrnpa3, Hnrnpab, Hnrnpc, Hnrnpd, Hnrnpdl, Hnrnpf, Hnrnph1, Hnrnpk, Hnrnpl, Hnrnpm, Hnrnpu, Hnrnpul1, Hnrnpul2, Hp, Hsp90aa1, Hsp90ab1, Hsp90b1, Hspa8, Hspd1, Igfbp4, Ighm, Ikzf1, Iqgap1, Irag2, Isca1,
Itga2b, Itga4, Itgam, Itgb2, Ivns1abp, Kel, Kif11, Kpnb1, Larp4b, Lbr, Lcn2, Lcp1, Ldha, Lig1, Lims1, Lmnb1, Ltf, Luc7l2, Luc7l3, Lum, Ly6e, Lyz2, Macroh2a1, Mapk1, Mat2a,
Maz, Mb, Mbnl1, Mcl1, Mcm2, Mcm3, Mcm4, Mcm5, Mcm6, Mcm7, Mdm4, Metap2, Mfsd2b, Miga1, Mki67, Mknk2, Mkrn1, Mlec, Mmp8, Mpo, Mxd1, Myb, Mybpc2, Myh1, Myh2,
Myh4, Myh9, Myl1, Mylpf, Mylk4, Myom2, Nap1l1, Ncapd2, Ncoa4, Neb, Ngp, Niban3, Npm1, Ca2, Nucks1, Nucleolin, Nup210, Oaz1, Obscn, Odc1, Ogt, Pabpc1, Pabpc4, Pax5, Pcna,
Pcna-ps2, Pds5a, Pf4, Pfkm, Pfn1, Pgam2, Pgd, Pgk1, Picalm, Pigq, Gpi1, Pim1, Pkm, Plek, Plekha2, Pou2af1, Ppbp, Ppp1cb, Ppp1r15a, Ppp1r15b, Ppp2r5a, Prdx2, Prg2, Prrc2a, Psme3, Ptbp3,
Ptma, Ptp4a2, Ptp4a3, Ptpa, Ptprc, Pum2, Pvalb, Pygm, Rac2, Rack1, Rad21, Raly, Ran, Ranbp10, Rangap1, Rasgrp2, Rbbp4, Rbm3, Rbm38, Rcc2, Rcsd1, Retnlg, Rhag, Rhd, Rnf10,
Rnf11, Rpl10, Rpl13a, Rpl18, Rpl3, Rpl30, Rpl4, Rpl6, Rpl7, Rpl8, Rplp1, Rplp2, Rps12, Rps13, Rps2, Rps2-ps10, Rps20, Rps27a, Rps3, Rps3a1, Rps4x, Rps5, Rps6, Rps6-ps4, Rps9,
Rpsa, Rrm1, Rrm2, Rsad2, Rsrp1, Ryr1, S100a8, S100a9, Serbp1, Serinc3, Serpinf1, Set, Sf3b1, Sf3b2, Sfpq, Siglecg, Slbp, Slc12a6, Slc16a1, Slc16a10, Slc25a3, Slc25a37, Slc25a4, Slc25a51, Slc43a1,
Slc4a1, Slc7a5, Smarca4, Smarca5, Smc2, Smc4, Snca, Snrnp70, Son, Sorl1, Specc1, Spib, Spta1, Sptb, Srgn, Srl, Srrt, Srsf1, Srsf10, Srsf2, Srsf3, Srsf5, Srsf6, Ssrp1, St3gal5,
Stk4, Stmn1, Stom, Sun2, Supt16, Suz12, Syk, Tacc1, Tacc3, Tal1, Taldo1, Tapt1, Tardbp, Tcap, Tcf3, Tent5c, Tfdp2, Tfrc, Thbs1, Tkt, Tln1, Tmbim6, Tmcc2, Tmem14c, Tmpo,
Tmsb4x, Tnnc2, Tnni2, Tnnt3, Top2a, Tpi1, Tpm1, Tpm2, Tpm3, Tpt1, Tpx2, Tra2a, Trak2, Trim10, Trp53inp1, Tsc22d3, Tspan33, Ttn, Tuba1b, Tuba4a, Tubb5, Tubb4b, Ubac1, Ubb, Ube2c,
Ube2o, Ube2s, Ubtf, Ucp2, Uhrf1, Usp7, Vasp, Vcam1, Vcl, Vcp, Wdr26, Wnk1, Xirp2, Xpo1, Xpo7, Ybx1, Ybx3, Ywhae, Ywhah, Ywhaz, Zfp207, Zfp706

Study: GSE53105
